Set: BRD-K88378636_withaferin-a_HA1E_24_h_1.11_um
Species: Homo sapiens
Database: Harmonizome dataset LINCS L1000 CMAP Signatures of Differentially Expressed Genes for Small Molecules
Set type: small molecule perturbation
Association: gene-small molecule associations by differential expression of gene following small molecule perturbation
Measurement: gene expression by L1000 assay

Increased expression (104):
1060P11.3, ABHD5, AIM2, AKAP8L, AKR1B1, AKR1B10, AKR1C1, AKR1C2, AKR1C3, ALAS1, ANXA1, AP1G1, APOC1, ATF3, ATP2B1, BLVRB, CA2, CAB39, CALCOCO2, CBR1, CCND1, CD163, CD55, CGA, CHIC2,
CIDEC, CITED2, CLTB, CRABP1, CTSL, CYP26B1, DENND1B, DHRS2, DNAJC6, DPP4, DSP, EPHX1, ETV5, FBXO11, FTH1, GAL, GATA3, GCLC, GCLM, GLA, GLRX, GNG11, GPX3, H1-2, H2AC6,
H2BC12, H2BC12L, H2BC5, HMOX1, HSPA1A, HSPH1, HTATIP2, IDO1, INPP4B, JADE2, KCNJ2, KLK5, KRT6A, KRT7, KYNU, LYRM1, MCOLN1, MT1F, MT1M, NAT1, NELL2, NEU1, NFAT5, NQO1, NTS,
ODC1, P2RX5, POPDC3, PRKACB, PRKCQ, PSMD2, RALBP1, RAP1GAP, RB1CC1, RNF24, SAT1, SCGB2A2, SLC39A8, SLCO3A1, SNX11, SPART, SPP1, SQSTM1, STXBP1, SUV39H1, TBX3, TCF7L2, TFPI, TFPI2, TGFBR3,
TRIM2, TXNRD1, WDR7, WWP1

Decreased expression (164):
DEPP1, EGR3, EHF, ISG15, SFRP1, COL3A1, BTBD3, HMGB3, ARHGDIB, CNDP2, DCN, PXMP2, TTC3, CCNG1, CXCL8, GUCY1A1, HDAC6, MGP, COL5A1, APOD, LAPTM4B, TACSTD2, IGF1, IDH2, COL1A2,
CA12, ADGRG1, PRDX2, SELE, MYH11, LGR5, UQCRC2, IL32, SFRP4, CYTH1, EDN1, MX1, HMGCR, GGH, ABL1, JAG1, PLN, IGFBP5, COL18A1, PTGDS, RHOB, CCL20, POLR2I, HOPX, BGN,
DPYSL3, MCM7, COMP, MYBL2, TMEM123, ENO1, TSPAN8, AUTS2, RPL10, EVL, MATN2, INSIG1, ACTC1, RPL22, HOXA10, TBCB, HLA-DRB1, CCNE2, SEC23A, NFKBIA, ICAM1, KIF20A, AEBP1, NEDD9, SCD,
SULF1, SOX4, TMSB15A, DDIT4, ANXA4, AGRN, LOX, ACKR3, LIG1, SCD5, REPIN1, HMGCS1, MCAM, IGFBP2, APOLD1, ITGAM, PBX1, ANXA6, PDLIM2, CCL2, SFN, HILPDA, SQLE, TNFAIP2, OLFM4,
SDC2, LRRC17, BASP1, DEFB1, ZBTB18, ID4, CALD1, COL14A1, TGM2, MAGEH1, RBM3, LOXL1, GATM, PNMA2, NDN, SH3YL1, THBS1, TYMS, CEACAM5, MAFB, ST3GAL5, HES1, MEIS1, BIRC3, IGFBP3,
TLE1, BHLHE40, CD24, NAP1L1, NXN, TNFAIP3, CHSY1, CYB5A, FBLN1, PYGL, DPYSL2, THBS2, ALDH1A3, PDZK1, FAM171A1, IFI6, ERAP2, SPARC, MYLK, VCAN, PTGIS, F2R, PRSS23, DMD, TLR4,
NFIB, MMP2, NREP, MYH10, PDLIM3, LY6E, DES, LRIG1, ASS1, FIS1, ASCL1, LY6D, KLF6, TPM1
